Set: NOLC1
Organism: Homo sapiens
Source: Harmonizome dataset LINCS L1000 CMAP CRISPR Knockout Consensus Signatures
Set type: gene perturbation
Association: gene-gene associations by differential expression of gene A following perturbation of gene B
Measurement: gene expression by L1000 assay
nucleolar and coiled-body phosphoprotein 1.  (NCBI Entrez Gene Database, 9221)
Link: https://ncbi.nlm.nih.gov/gene/9221

Increased expression (250):
KRT14, WDR7, RBM34, POSTN, MCOLN1, BEX3, PDPK1, TACC1, SULF1, SOX9, CA2, LMO3, MICAL2, CCL18, TYRP1, CHI3L1, TMEM45A, PRKCA, UGT2B17, ADAT1, PNMA2, THY1, GPR88, STAT3, KRT17,
ASB8, TIMM22, MMD, TAGLN, ST6GALNAC5, DEGS1, EIF5B, GNAS, ENC1, MS4A12, DMD, F13A1, CMAHP, PLK2, LRRFIP1, TPM2, MMP12, SLCO3A1, AP1S2, NACC2, GSPT2, CASD1, NNMT, ENAH, PPIG,
RRM2, TOX, KDSR, SHCBP1, TRPS1, KPNA6, PDZD2, EPHA4, ITM2A, PTPRO, ZNF573, PPT1, SPINK2, AKAP8, KCTD5, KRT1, S100A2, HP, UQCR11, PDZK1IP1, RASGRP3, GINS4, COMP, ATP5F1E, NRGN,
LACTB2, ZNF91, GABRA5, FECH, ANKRD11, ORC1, TMEM158, COL11A1, LCP1, WT1, LEPROTL1, ALG8, PMEPA1, ACAA2, HOMER1, MFGE8, ST3GAL1, PAPOLG, PDSS2, FAM162A, ZNF281, DGKZ, CCDC47, PLN, TPBG,
STEAP3, NDUFS2, SLC6A8, LZTS1, CALY, LEFTY1, SMARCD3, ERAP1, SHB, LAPTM4B, SDC4, ITGA3, DACH1, TRIM14, COL5A2, IFITM2, TLCD3A, TRAF5, PRPF4, TIPRL, KCNMA1, SUSD4, AHNAK2, THBS1, CIAPIN1,
NFIC, QKI, ZNF271P, SLC46A3, UQCRB, CLNS1A, RRS1, PPP2R2B, FTH1, COCH, LSM5, PDE3B, HS3ST2, RASGRP1, TACC3, PTPN4, ATP9B, DNAJC22, PENK, RTN2, RPA3, PODXL, MYH11, KCND3, MSL1,
SPR, LGALS4, CD163, TNC, RUNX3, RRM1, CCL13, ABCC3, ASPN, AMIGO2, PHLDA2, SLIT2, SMCO4, TGOLN2, DCAF16, TCEAL2, C6orf62, PAEP, LITAF, OSMR, EXOSC9, MDH1, SEMA4C, NPY1R, FANCI,
DUSP3, SLC4A4, SNCA, PCK1, PKM, COL8A1, SYNGR3, PHACTR1, MACF1, SLA, ZNF586, KHSRP, GOLIM4, SUB1, SLC39A14, CD84, HMGCS2, CCL11, ACP2, NAP1L3, OBSL1, PFN1, YWHAB, PLAUR, GOLGA8A,
SLC38A6, VSIG4, DIRAS3, ENPP1, SARAF, POLD3, IDS, RBM8A, EXOSC2, SOSTDC1, EMP3, TREM1, TRIM58, BCL11B, PDLIM4, ZNF512B, PRR16, IFITM1, ZNF532, ENO2, ERGIC2, CEBPB, COX5A, DHTKD1, KRR1,
AK4, SMC1A, CX3CL1, MEN1, SHISAL1, TCAF1, GALNT10, RBL1, NR2E1, PITX3, FADD, EREG, ARHGAP32, FOXG1, SCGB2A2, LOXL2, SIPA1L1, SUCLG2, TERF1, KCMF1, FAM222B, MPHOSPH9, HEXB, LOC283683, OSBPL10

Decreased expression (250):
NOLC1 AKR1C2 CXCR4 AKR1C1 AKR1C3 CSTA ADD3 S100A12 S100P ALDH1A1 LGALS13 OGA CTBP2 APOA1 MYOF SAT1 MXI1 S100A9 TSPAN8 NID2 TACSTD2 CYP4B1 ADIRF KLK11 CD44
SERPINB2 ETS2 MSMB APOD AKAP12 NEAT1 ZDHHC6 ANXA3 S100A6 CCNG2 SFRP1 PDCD11 SRPX ZSCAN18 NAV3 ARL3 CDH1 SSBP2 IL1R1 CUTC CD99 S100A14 TXNIP TSPAN7 CHST15
C3 MARCHF5 LYZ RPL10 FYN TBC1D9 PTEN LGALS3 IGFBP2 PAN2 CUEDC2 PGD KRT19 COLEC12 ERLIN1 SORD MAP7 FABP5 HLA-B CNOT6 HBB NT5C2 TCF4 AKR1B10 FXYD1
HHEX KANK1 GSTP1 BTG1 TCTN3 XPNPEP1 LCN2 OSR2 AHR APOB IGLL1 TPPP3 RUFY3 WBP1L SPOCK1 SLC15A2 GPX3 SRC ALDH3A1 GABRP STEAP1 CSRP2 HPGD AEBP1 TACC2
ACSL5 PILRB FASN MTUS1 PSAP TSPAN13 TBX3 STON1 P4HB RHCG PRSS8 APLP2 EMP2 HOXB2 APOA2 BLNK MARCKS SCGB1A1 MME HS3ST1 PDZD8 IRS1 CD38 MDK ENTREP1
PRNP REV3L GRHL2 WAPL LAMA2 PDCD4 HSBP1 GCLM TBC1D12 HOXC6 MS4A3 MCM2 TFCP2 RSRP1 TIAL1 PHIP MPO NCOA4 NQO1 TUG1 SPTAN1 DUSP5 IFT57 SCD5 PLXNB2
SERPINB3 FBXW4 S100A8 EIF6 NSDHL HNRNPF ACTR1A MSX1 DCXR ALDH18A1 TFPI2 CCL19 PLIN2 CSGALNACT1 SHTN1 GRB7 KAZN TJP2 OAT ECHS1 RNASE2 RAB25 EDRF1 NOP53 SLC18A1
ASB13 HMOX1 CYBA ABCG2 MAOA CASP10 COBL ANXA1 LGALS3BP CD19 TUBGCP2 CPS1 PTBP3 DKK1 NR2F2 VPS26A BASP1 DUOX1 ARHGAP29 ARHGAP12 FIS1 GLUD2 RHOH H1-10 CD74
GRN DCTN4 SLC38A2 KLK6 ATF4 PRTN3 PNN MAL STMN4 MGMT GREB1 RGS10 TNXB CXCL12 HLA-C PTPRN2 HSPB8 KLK8 FXYD3 SLC7A11 FABP6 ZFP36L1 SEC24C CST7 MFAP4
GALC MMS19 ECM2 TMPRSS2 CTSH TNFRSF21 POU2AF1 MAN1A1 DDIT4 AADAC LPAR1 VAMP8 SERPINB1 STXBP6 TWNK SAR1B MT1E NINL DNMBP AHSG LPXN BNIP3 PPP1R15A SASH1 SERPINA1
